Organism: Homo sapiens
Source: CM4AI KOLF21J CRISPRi Gene Perturbation Atlas, Harmonizome

Up-regulated genes (248):
PPIL6, PLEKHM3, HUS1B, SLC2A2, INTS6L, LAIR1, NQO2, SLC51A, COX6A2, OR2A25, ADCY9, SLN, FCER2, NOTCH4, ANO4, LINC02798, MLC1, NUP205, CLEC18B, CABCOCO1, PCDHA8, SMIM23, AGBL4, ZC2HC1B, FAM167B,
MEIG1, CATIP, MAP3K7CL, P2RX3, ENOX1, BARX1, TBX20, ADAMTSL5, PATE2, OPRL1, LRRN4CL, TDRD1, HNF1A, PRKCSH, STING1, LRRC34, SOWAHC, FAM221B, TGFB3, ZNF2, SPINK13, SPMIP10, ANKRD53, PCDHGB2, MPZL3,
PRIM2, LOC124900192, VCX3A, RBX1, RAB11FIP3, MTNR1B, FGL2, EDN2, MROH2A, ZNF410, GUCY1A1, ALDH1L1, MGME1, PPBP, P2RY6, KLHL6, MOV10L1, SERPINA5, DLX5, MAPK6, UBE3A, TM4SF19, GP1BB, DSG1, THSD8,
OR4D1, CD52, AGPAT1, ADGRF5, IL33, KHDC1L, NXNL1, CCL27, GATA1, SLC35E2B, PLEKHG7, PSMB10, TBX4, KHDC4, PSMA7, DCAF4L1, PLCD4, FGF4, SIRPB2, COL6A6, EFCC1, RBP4, LRRC3C, OR9H1, CNTN3,
SLC22A31, NEU4, RNPS1, GPR75, TMEM235, FAM107A, DUSP8, NANOS3, TEX19, IL16, PCNX1, ERICH4, HAPLN1, TUBA8, ALG10B, AKR7A2, GRIFIN, OR3A1, MRPS28, NPB, SP9, CEBPE, KIF4B, GSG1L2, C2CD4A,
CCDC150, TRPM5, CCNO, PCDHB12, PELO, PSMA3, HAVCR1, OR56B2, SYT15B, MBOAT7, UBAP1L, GOLM2, PCLO, S100A6, CLIP4, OR6A2, GAS2L2, TRIM74, GNA14, MPC1, FANCF, C22orf31, DYNAP, CLEC4D, RASL11A,
LRRC36, GET3, TDRD10, FEZF2, SDSL, GIMAP4, TDP1, VAV1, CCN1, HORMAD1, LMNTD1, FUBP1, ARHGAP25, RNF144B, C17orf107, POU2F3, HTR1B, PRSS54, FZD8, TRPM8, PRELP, MS4A4A, ARHGAP20, ZCCHC18, ZNF155,
LMNTD2, APLNR, CPLX4, MPIG6B, SLC5A7, EPHB4, RSPH6A, OOSP1, KRT80, ERVW-1, AUTS2, TRPC7, SCIN, PTH1R, OR11A1, LRRC31, TRPV5, ACP4, FETUB, TBCD, COL20A1, NFAM1, EMILIN1, CD8A, ZNF396,
GRIK5, PRB2, ZNF586, MED14, ITIH6, MUCL3, TIA1, TMEM161A, CHIC1, SPINT3, RAX, APBB1IP, ART4, MEOX1, SGSH, DCTN1, LORICRIN, SPARCL1, GAD1, CDH15, HKDC1, CYP4B1, FH, KCNN4, NPBWR1,
AKR1C2, TPSB2, LILRB3, LRRC38, RPTOR, PRSS41, DERPC, SLC38A3, IL1A, TMEM270, SKOR2, SLC22A16, AKNAD1, FOCAD, TCF19, HHIPL2, SOWAHA, COPS2, TAS2R46, CYTH1, SLC9A2, CTAGE9, STK39

Silenced gene: PJA1
